Gene list: CRCGN015_MCF10A_48H:J11
Species: Homo sapiens
Database: Harmonizome dataset Carcinogenome Chemical Perturbation Carcinogenicity Signatures
Description: tretinoin 33.43 um perturbation at 48 h in MCF10A (Carcinogenome)
Set type: small molecule perturbation
Association: gene-small molecule perturbation associations by differential expression of gene following small molecule perturbation
Measurement: gene expression by L1000 assay

Increased expression (28):
ZNF586 FHL2 HOXA5 STAP2 MYLK MYL9 PDLIM1 RSF1 DSG2 ELOVL6 HOXA7 ALDOC CASP2 TGFB1I1 PKN1 HOXA10-HOXA9 DUSP4 APOL6 MAP3K4 TPM1 CTSB GPRC5A PPM1H LGALS9C ALG8
SLC5A6 EPHB2 HOXA10

Decreased expression (28):
- RGS2 (regulator of G protein signaling 2)
- KRT14 (keratin 14)
- S100A8 (S100 calcium binding protein A8)
- DYNLT3 (dynein light chain Tctex-type 3)
- CDC25B (cell division cycle 25B)
- TCEAL4 (transcription elongation factor A like 4)
- ADH5 (alcohol dehydrogenase 5 (class III), chi polypeptide)
- DHRS7 (dehydrogenase/reductase 7)
- JMJD6 (jumonji domain containing 6, arginine demethylase and lysine hydroxylase)
- CTSD (cathepsin D)
- GFUS (GDP-L-fucose synthase)
- BAG3 (BAG cochaperone 3)
- SMARCD2 (SWI/SNF related BAF chromatin remodeling complex subunit D2)
- PRODH (proline dehydrogenase 1)
- ILF2 (interleukin enhancer binding factor 2)
- TRNAU1AP (tRNA selenocysteine 1 associated protein 1)
- HMGA2 (high mobility group AT-hook 2)
- PMVK (phosphomevalonate kinase)
- SETD1A (SET domain containing 1A, histone lysine methyltransferase)
- SERPINB2 (serpin family B member 2)
- S100A4 (S100 calcium binding protein A4)
- AMZ2 (archaelysin family metallopeptidase 2)
- ETFB (electron transfer flavoprotein subunit beta)
- RYR1 (ryanodine receptor 1)
- LORICRIN (loricrin cornified envelope precursor protein)
- BAALC (BAALC binder of MAP3K1 and KLF4)
- EFNA3 (ephrin A3)
- PER1 (period circadian regulator 1)
